Organism: Homo sapiens
Source: Enrichr library LINCS L1000 Chem Pert
Set type: genes differentially expressed after treatment with a drug or compound
Resource: https://clue.io/

Up-regulated or higher (33):
AEBP1, ALDH2, BST2, CA12, CHST15, CRABP2, CXCL5, FRAT2, GPX1, H1-2, IGFBP2, KDM5B, KRT20, LXN, MDK, MRPS16, NAT1, NDUFS6, PLCB3, PYCARD, RPS4Y1, S100P, SLC27A3, SLC7A7, SPINT2,
TBC1D9, TGFBI, TSC22D3, TXNIP, VAMP8, VAV3, WDTC1, ZNF586

Down-regulated or lower (36):
ABCC4 ADD3 APOBEC3G ARG1 AZGP1 CAV2 CDC42EP3 DCLK1 DKK3 DUSP4 EGFR EGR1 FAS FHL1 FMO3 FOSL1 G0S2 HACD3 ITGA6 MYBL1 NIBAN1 NRN1 NTRK2 PEA15 PFKP
PPIF PSMB9 PSPH RGS4 SERPINB2 SFTPA2 SOX9 TBX2 TLR4 TSPAN8 VNN1

Gene list: LJP005 BT20 24H-PD-184352-0.12
